Organism: Homo sapiens
Source: Enrichr library LINCS L1000 Chem Pert
Set type: genes differentially expressed after treatment with a drug or compound
Resource: https://clue.io/

Up-regulated or higher (135):
P4HA2 COPS7B COL6A3 APOOL C1QA PRAMEF11 ARID1A C1orf116 EI24 ELK1 CYP51A1 EDEM3 ATP6V0A2 ZNF816 TMEM97 TMEM230 PIGF ENPP1 AKR1C2 CYP39A1 CDK10 LAMA3 ARHGAP28 VCAM1 ITGA2
FAM53C ADH5 LEPR HIGD1B CCKBR CDK13 PIN1P1 C1QB SLC2A6 TCP10L3 PKLR ANKMY1 SMC1A ARMC1 GOLGA1 ASB4 BCL6 ATXN2L CLDN18 TAF1A ARHGEF18 ACRV1 LAP3 COPZ2 SLC5A6
CA12 DYRK2 CYP2A6 BAP1 AP1S2 ATXN10 BRCA2 KCNJ13 MEIS3P1 REEP4 SZRD1 MTF2 CAPRIN1 PDE3B UBE2C ASIP MELK NPM1 C9ORF38 H2AX ODR4 CRLF3 SRCAP ECEL1 KCTD14
EMG1 KIF18B AOX1 MPIG6B XK NPAS2 NOTCH1 TCP11L1 GULP1 ZNF586 GHR PAGR1 UBOX5 ZNF814 COPS8 ATP6AP2 NEU2 NOP14-AS1 EDDM3B EPOR APMAP CCND2 PPP6R1 DST NBR1
AP1S1 APIP FSHB CCNA2 FAM174C HDAC6 MTMR7 GYPA MT1G AK2 CCNA1 C11orf71 FBXL12 UBQLN2 APOE BCL7C ACOX1 HLA-DRA MAP2K2 CA4 PRCP GADD45A CASKIN2 NSUN6 EPB41L1
COL1A1 EIF4EBP2 EDA PTK2B ARSD CREG1 NCR3 CACNA1D FBXO24 CDC14B

Down-regulated or lower (88):
AASDHPPT, ABCE1, ACSBG1, ACTN4, ACVR1, ADD3, ADGRE3, AGER, AKT3, ALMS1, ALPK1, AMACR, APOC4, ARID4B, ASB9, ASGR2, ATP2A3, ATP6V0D1, ATRX, BBS4, BHLHE40, BLCAP, BMP6, BMP7, BRCA2,
BRF2, CACNB1, CASP10, CDC14B, CDK5RAP3, CDKN1A, CDKN1C, CDV3, CLEC4M, CSPG5, DAXX, DCK, DDX3X, DEGS1, DENR, DMAC2L, DUSP4, EED, EIF1, ELF4, EPHA4, EPRS1, FAM120A, FBLN2, FTSJ1,
FZD1, GAPDH, GAS2, GGCX, GPR161, GRIN1, H3C8, HLA-DMA, HR44, JPT2, KNL1, LINC00574, LINC01565, LYRM1, MVB12B, MYBL2, MYL9, MYO1F, NIPSNAP1, NUDT21, NUP133, OARD1, OGT, OXCT1, PPAN,
PREPL, RFX5, RUVBL1, S100A13, SH3BP5, SLC25A46, STAT5B, TIMM17B, TMCO1, TOP2A, TRAPPC6A, VPS72, ZNF839

Gene set: CPC014 PC3 24H-vorinostat-10.0
